Genes Up-Regulated In The Liver Of zQ175 Neo- Mice Vs WT GSE123657
Mus musculus, Enrichr library HDSigDB Mouse 2021

Study: GSE123657
Set type: gene signatures collected for Huntington's disease research
Resource: https://www.hdinhd.org/

Genes (78):
Abhd1, Agap3, Akap8l, Alas1, Atxn7l1, Auh, Bhlhe40, Bhlhe41, Bnip3, Chchd2l2, Chchd3, Ciart, Clk4, Coq10b, Cry2, Dazap1, Dbp, Dedd2, Dgkd, Dusp2, Dyrk1b, Egln2, Grb7, Gys2, Hnrnpk,
Imp3, Jade1, Klf11, Klrc1, Lipg, Lrp4, Mafb, Mcoln1, Mknk2, Mtrr, Nampt, Narf, Ndufc2, Ndufv2, Nhlrc2, Nos3, Nr1d1, Nr1d2, Pcsk4, Pcyt2, Per1, Per2, Per3, Pgap1, Pisd,
Plekhg3, Pmaip1, Pnpla2, Por, Ppargc1b, Prkn, Ptch1, Rapgef1, Rasip1, Rbm47, Rhbdd2, Rnf186, Rnf39, Serpine1, Sertad2, Slc25a3, Sox7, Stub1, Syde2, Syne3, Tbc1d10a, Tef, Tns2, Tob2, Triobp,
Txnip, Usp2, Wee1
